IL4
Organism: Homo sapiens
Source: CytoSig, expression response to cytokine treatment

Most responsive genes, best first:
Up: CTNNAL1, PKD2, FAM110B, PTGER2, RAMP1, FAR2, LIMA1, CHCHD7, CEP68, UBL3, EEA1, HSPH1, AUH, RNF19B, AP1B1, ATXN1, STK17B, GIT1, RAB30, REEP5, HACD1, ARNTL2, MAF, LRRFIP1, KLF4, TMEM123, GAS6, UQCRC1, DDB2, CHST7, SOX4, TXNIP, RRS1, BCL7A, SUOX, QPRT, HMG20B, KDM7A, HEMK1, CRYZ, UGP2, PCSK5, ROGDI, TNFRSF10D, PALLD, THBS3, ETFB, STK26, WFS1, SRPK2, ADCY7, PARP4, FAM102A, UBAP2L, ELL3, JUN, HARS2, ACADVL, CREBL2, MAPK1, PIK3R1, PLEKHA5, C1orf54, ZC3HAV1, PLCB3, EPS15, PEX19, CITED2, ABAT, LRRC8B, PELP1, MAT2B, ADAM12, RBMS2, ST6GAL1, TRAF5, RNF24, ATP1B1, BCKDK, ALDH5A1, RYBP, TRAFD1, XYLT1, BTN2A2, MCCC1, HAGH, BIN1, SLC50A1, OAZ3, ADD3, AGPAT4, SLCO3A1, CDK5, PITRM1, ZNF654, SH3BGRL3, TUBA1A, PDHB, CD44, CASP3, SGPL1, MAP1S, TOB1, CKB, BID, BDH2, MFHAS1, PBX3, RGL1, PPM1F, STYXL1, ELF4, TMCC2, ZNF34, ADPGK, APPL2, HECTD3, ARID5B, LBH, UCP2, PLEC, FLNA, BORCS6, CLCN5, PCYOX1L, PNPLA6, CLNS1A, GOLPH3L, GPX4, CRY2, NEU1, TAGLN, RBPJ, PEX11B, BTN3A2, PLXNA2, IFNGR1, HDAC1, PLEKHF2, SPTAN1, UHRF1BP1L, CDKN1A, ZNF211, TBC1D8, PRKX, POLD4, HADHA, SERPINB1, PAPSS2, MYLIP, NOCT, CASP7, RGL2, SPAG5, QPCT, GPI, SCRN1, TRAPPC2L, AQP3, TP53BP2, FAM193A, ATP2B1, CTNS, GCDH, LY6E, PIK3C2B, DCUN1D2, CALCOCO1, PRKD3, ACIN1, ME3, VCL, OS9, RARA, KTN1, NUDT2, BTG2, PCF11, MKRN1, RASSF7, NISCH, BAIAP2, EFHD2, MTSS1, FAM149B1, SNED1, MMS19, SNX5, DDAH2, EHMT2, AKAP11, LYRM1, MYO1C, BLVRB, NECAB3, CCS, SLC38A6, TMEM187, METTL7A, CDKN1B, IGBP1, CCNG1, ZNF248, DGKA, PBXIP1, AFF1, FRMD4A, IFNGR2, DNMT1, ZNF224, GRB10, PAK2
Down: PIM1, NAMPT, RGS2, MT2A, EMP1, PTGER4, BCAT1, HBEGF, KCTD12, DDIT4, PFKFB3, PTGS2, RALA, LHFPL2, PLXNC1, B3GNT2, MT1F, UAP1, MT1X, TUBB2A, PANX1, SLC16A1, PLSCR1, ARL4A, SERPINB8, HEBP1, MAP3K5, RAB27A, SLC38A1, GBE1, DUSP10, CKAP4, TSC22D1, IFIT3, ACSL1, STOM, DHCR24, NUP58, GEM, COQ2, KLF10, LRRC8D, FCER1G, GAL3ST4, UXS1, SLC31A1, SLC35F2, HK2, RB1, SACS, RBBP8, AGPAT5, MYCBP2, LYN, GINS2, PRDX1, RPS6KA3, NRIP1, GLRX, MPP6, AP1S2, PPIF, B4GALT5, ENC1, PTTG1, IER3, SCARB2, GADD45B, CBLB, HIVEP1, HMGCR, E2F3, TAF1A, CTSD, SMS, CHSY1, IFI6, CRY1, CHPT1, SPTLC2, ZNF281, MAP3K7CL, CDC7, SLC36A1, IRS2, SCD, DRAM1, SQLE, KBTBD2, CD59, C2CD5, ZEB2, CD58, TMEM106C, CEP55, RFC3, SLC7A7, TNS1, GLTP, RIPK2, KIF1B, DMXL2, MYO1D, OXSR1, FOXO3, MCM6, BICD1, ABCA1, IRF1, ARHGAP17, CAMSAP2, SLC38A2, NUSAP1, IFIT5, SLBP, MPZL1, DCBLD2, CD82, PELI1, ZNHIT6, ETF1, HSPA13, CTSL, NAP1L1, FDX1, MAPKAPK2, MYD88, MRPL17, EIF4E, TPST2, SLC7A11, FAM3C, NEK4, NFKBIA, CDKN2B, GNPTAB, REXO2, G3BP1, CTSH, CLDND1, UBIAD1, AGPS, TNFAIP2, UCHL3, PIK3CB, ARMT1, PAK1IP1, RAP2B, SLC1A4, MELK, PLAGL2, USP12, TPGS2, STAT1, NOP16, NRAS, ZFP36L2, PCK2, ALDH3A2, IFIT2, DEGS1, HMGB3, HOMER1, OTUD4, TMEM87A, PITPNC1, LFNG, TSN, ZMPSTE24, ECHDC1, KLF6, YTHDF3, TFAM, PELI2, WNK1, EHD1, IDI1, RMI1, NIP7, PSMG1, MTRR, NDC80, OSBPL11, CDK14, HEG1, ALDH2, MANF, TMX1, ENTPD7, ARHGAP5, PCMT1, COA7, IFITM3, RASA2, TIPARP, ZFR, SRPK1, NETO2, RRP15, SPCS3, KCMF1, LSG1, MBD4, RPS27L, NCAPG, KIF14, GNE, TIPRL, SEH1L, MAK16, OSBPL8, WWC3, POLR1E, INPP5F, HIPK3, DNAJC15, NME7, TNIP2, TNFRSF12A, UGDH, C1GALT1, EIF1AX, PUS1, GMNN, RAB23, ATP10D, CNIH4, FOXN2, RAD51, CKS1B, HERPUD1, TPST1, CDCA4, TRAK2, SLC20A1, SLC39A14, TBL2, SLC25A37, ACBD3, MCM3, ATP1B3, SRPRB, IFNAR1, PLA2G4C, CDKN3, TULP4, CREB3L2, SAMHD1, PSMA3, TSPAN3, PTS, ALCAM, ERC1, TCF7L2, DERL2, GCLM, HELLS, DNAJB4, SLC30A1, ARF4, KDSR, RABIF, SCG5, ITPR1, TMCC1, SLC35F6, MCMBP, ACO1, SEC23IP, JUNB, PGGT1B, GTF2H3, AKR1C3, AEN, NET1, UBE2J1, LIPT1, MAPK1IP1L, RAD51AP1, CCNJ, GABPB1, NXT1, EDEM3, PTPN1, NRIP3, ATP6V1C1, PNO1, PANK3